Organism: Homo sapiens
Source: Harmonizome dataset CMAP Signatures of Differentially Expressed Genes for Small Molecules
Set type: small molecule perturbation
Association: gene-small molecule associations by differential expression of gene following small molecule perturbation
Measurement: gene expression by microarray

Increased expression (100):
ACOX1, ACP6, ACRV1, AGFG2, ALDH4A1, AMIGO2, APBB2, ATP1B1, AURKA, BIN1, BLTP1, BLVRA, CCSER2, CD59, CEACAM1, CPNE3, CRAT, CTNNA1, CTSV, CYP7B1, DNAJC28, DNAJC6, DNASE2, DUSP4, DZIP3,
EFNB2, EPS8L3, F11R, FCN2, FXYD6, GAB1, GABBR2, GK3, GM2A, GNG4, GRPR, GSDME, HCFC1R1, HCG4B, HEG1, HNF1B, HOXA1, ID3, IFIT5, IFT27, INPP4B, IRS4, LDHC, MAB21L1, MAP2K6,
MARCKS, MEF2C, MPZL1, MRTFB, MTCP1, MYH14, MYL4, NAB2, NCAM1, NDNF, NTN1, PADI1, PAPSS2, PAX5, PCDH9, PCNX2, PCSK5, PDE4DIP, PFN2, PLCG1, PLS1, PLS3, POU4F1, PPP4R4, PVR,
PXN, RAB11FIP5, RAPGEF1, REC8, RGL1, RIMS3, RTCA, SIGLEC8, SIX2, SLC7A8, SNTB2, SPTBN1, ST3GAL5, STARD5, STAT4, STON1, TLR7, TNFRSF4, TPD52L1, TPST1, TRANK1, TRD, TSPAN13, TUFT1, UBTD1

Decreased expression (99):
ASCC1, USP19, ZBTB10, HSPB6, TIMCC, LTB, INF2, HAMP, PMCH, LIME1, RCN1, DEPDC1, LILRB4, ZNF574, DSPP, CCDC106, THBS3, VEGFB, PRMT3, PFAS, COL4A2, TMA16, DDN, ACSL4, H2BC10,
ZSCAN31, TPK1, LIN7A, TERT, NUDT15, IPO4, MACF1, CLCF1, ACADS, ARMC6, DOK3, RAPGEFL1, KAT2A, ANKRD40, AIRIM, IPO8, LANCL2, RHBDF2, SECISBP2, RRP1, CTSO, SRD5A3, SGMS1, CCDC86, CTPS1,
ADI1, KIAA0319L, SMG1, NOL6, ULK1, HSPA1L, METTL2B, ADA2, MCM9, MCRS1, HERC3, SIL1, KRT81, CPQ, PIM2, SLC10A3, UPB1, SREBF1, ZNF408, NABP2, LRRK1, GTPBP6, ARID3B, ADGRE2, ATAD3A,
LMNB2, C2CD2, CYSLTR1, MECR, NAA80, TNFRSF14, DENND2D, LIMD2, POLM, IRF8, ALS2CL, KCNK5, VILL, PEMT, DFFB, PBLD, SPON2, CD320, CAPN1, INPP5E, CAD, ASB7, C8orf33, RPL13P5

Gene list: trichostatin A-2523
